Gene set: GSE155305_2_v_0_ifitm3_mouse
Species: Mus musculus (genes given as human orthologs)
Database: Harmonizome dataset RummaGEO Gene Perturbation Signatures
Description: bcr abl1 wt hematopoietic malignancy pre b cells transformed ifitm3+/+ oncogene vs bcr abl1 ifitm3 ko hematopoietic malignancy pre b cells transformed / oncogene (RummaGEO, )
Study: GSE155305
Link: https://rummageo.com/term-search?q=GSE155305
Set type: gene perturbation
Association: gene-gene perturbation associations by differential expression of genes across RNA-seq samples from NCBI GEO
Measurement: gene expression by RNA-seq

Increased expression (950):
SESTD1, ESYT2, CREB3L2, BLVRA, ETHE1, OSM, PRKCH, AJUBA, CR2, TJP3, FAM234B, DNAJC1, ALG2, IQGAP2, TNFRSF1B, MAP4K3, PTPRJ, GPR137B, CUEDC1, LRRC8C, AGPAT4, ALG9, AZIN2, SEPTIN9, NLRP10,
RGS3, DRC7, MAN1C1, MRTFB, PLCL1, SLC68A1, ADGRL2, MAP7D2, TRIM16, STT3A, TMED10, SIPA1L2, FILIP1, KIFAP3, PTP4A3, EPHX4, TSLIG3A, SLC29A1, LRRTM2, PPP1R3G, GHRL, BRINP1, SNX25, PDXDC1, GOLM1,
HMGCR, GRIP1, TCF7L2, CPD, ADGRG1, SGK3, LTBP4, ERN1, SERPINI1, GYG1, BBX, SAMD5, DTNBP1, ACTR3B, CALCRL, CCNYL1, NFIX, FKBP5, STXBP1, ADGRG3, INSIG1, CST7, PGR, GMNN, PLEKHA5,
KCNK10, PPP1R9B, MATCAP2, FGF6, NOL4L, ZC4H2, PITPNC1, CCDC91, KLHL7, ARFGAP3, MAP3K20, MFNG, FKBP1A, PDLIM1, HES1, COA5, CFAP45, TNS1, CLSTN1, CBLN1, TLN2, AFF4, MAP2K6, KIAA1671, LETMD1,
ANG, PLCG2, WWP1, PITPNM1, SMTN, MRGPRE, FAM78B, BATF3, GIMAP8, AMPD2, RGCC, CTDSPL, CTNNA1, CCN3, CRACDL, GRTP1, IMPDH1, LHX2, INPP4B, BICDL1, CPOX, TMEM176B, CYFIP1, TMEM86A, GLP1R,
LATS2, RXRG, LEPROT, DNAJB14, ANXA1, LDLRAD4, FMNL3, ZSCAN12, CD93, PLXDC2, MAGED2, CITED2, FOXC1, DPP9, PACS1, TBC1D24, CAPN5, GFI1B, SLPI, PCDHGC3, B3GALT5, SELENOS, ADAM9, DUSP3, SUN1,
CCDC112, FMN2, TNF, GFRA2, WDFY1, RAPH1, SLC75A1, ASPH, WARS2, RHOB, DYNLT3, CRYL1, PON3, FOXJ2, ITM2B, PTPN12, GFPT1, WDR19, SREBF2, DAAM1, ZEB1, MYCN, SLC38A10, ALAS1, CCDC90B,
HK1, MSMO1, CDKN1A, ABL2, CDKN2C, HMGN3, PDIA6, CGNL1, CILK1, BTD, DENND5A, XXYLT1, AK1, MEI4, RDH10, ZC3H12C, SNX19, RBPMS, PLXND1, METAP1D, CEP170B, RCOR3, OCRL, FAM168A, FNBP1,
IRS1, VANGL2, BMPR2, KREMEN1, NOTCH3, SMCO4, HMGB3, TMTC4, LSM11, SLC8B1, MEGF10, EID1, ARHGEF2, RAMP1, CPNE2, SLC35D3, GNB4, PCDHB15, TRPM1, CNKSR3, RPS6KC1, CISH, SOCS5, TWIST1, ZMIZ1,
IL1RAP, STXBP5, DLX3, MORC2, DDOST, TRMU, ERC1, PHLDA1, RAP2A, RNF170, PTOV1, LIPG, ACO1, UBE2A, LAMP1, TRPV3, FHL3, STXBP6, ALDOC, SLC12A2, TCF12, CYTH4, JAK1, PCGF2, RYK,
CYB5B, STING1, TEAD1, PKP2, INKA1, RASAL2, TTC28, FAM32A, BHLHE40, SLA, FBF1, TTPA, SLC43A1, DENND1A, ZDHHC13, SIGIRR, DEXI, MAP9, PLSCR3, IRAK1BP1, PLCB3, SLC35C1, PLSCR4, AOAH, ZCCHC18,
KLHL5, DAG1, TMEM98, ITGAV, MBP, SVIL, CAPNS1, SEC61A1, POGLUT1, MFGE8, TBXA2R, ITPKB, KSR1, PPP1R12A, COL4A2, LTA, CEP164, GSTZ1, TLE5, IFT56, MYH10, PC, LRRC32, MAP6, MYO1E,
GJA1, ZNF768, NDRG1, RNF149, TGFB3, PCNX1, OXR1, MOSPD3, H1-0, ST6GALNAC5, DLG1, KCNJ11, USP46, ARL4C, LDLR, ZNF287, DPYSL5, IL20RA, CAMK4, APOLD1, CUL4A, SLC17A8, IFNLR1, TLE4, EML6,
SSC5D, PER1, SLC39A6, LCP2, LSS, OPTN, LITAF, FOXRED2, ZNF704, TPH1, TBCEL, NFIB, GRAP2, CORO2A, MLEC, MFN1, EDRF1, SLC2A1, SCN4B, PXN, HOPX, SPATA6, IL17RA, CD37, ELOVL7,
GLCE, GSR, PGLYRP2, PCP4, ETV6, AXIN2, PTPN22, PDE10A, SHB, BLNK, SLC20A1, PIP4P2, TLE6, ABHD18, ZFP36L2, TRIB1, TNK2, PPP1R3B, SPECC1, ID2, ZDHHC18, ELL2, PJA1, GRM6, SLC22A5,
GOLIM4, PRKCA, BCL3, SEMA7A, SLC17A9, NCKAP1, CACNA1B, SLC39A7, ACER3, GRB10, UGP2, EPAS1, MTCL1, ARHGEF5, LAMA5, MGAT4B, TMEM108, ERO1A, SLC30A4, SYDE2, SARAF, SLC35B4, NUAK1, PRKCQ, SKI,
FRMD4A, CRLF1, TRPA1, RUNDC3B, ANKRD28, IPO9, ST3GAL1, MYO1F, RXRA, DLX1, G6PD, LAT, IKZF4, MTDH, SIRPA, BCL2, GFRA1, VIPR2, SSH1, RHOF, PRDM8, MYOF, NCOA3, PRNP, SMAD1,
TRPC3, PIK3R6, CAMK1D, UNC119, MRS2, ZNF831, ASIC4, FEV, TES, TRIM68, ITGA9, ATP10A, HEATR3, MARCKS, SYTL1, RUNX2, LMO2, IQCE, SNX9, PROK1, TGM2, CDK20, BTBD2, SMPD1, KDM6A,
GPR12, KIAA1549, SOX13, SEMA4D, CNNM4, PRRC1, PIK3R1, LCORL, C9orf152, SERINC1, LRRN4, ZNF395, SND1, APBA3, AMOTL1, RCAN3, PLCG1, IRF8, NXNL2, SPRY1, LUZP1, RAB11FIP3, GRB7, TRMT9B, DDIT4L,
MMP13, CEP85L, EGFL7, JUNB, ASAP1, TBC1D2B, ARHGEF3, NNT, HNF1B, TPK1, SYTL2, EN2, CABP1, ADAMTS3, PRDX5, CRTC1, CALU, UPK1B, ARHGAP39, SELENOM, C2CD2, IGLL1, ATN1, ISYNA1, TNFRSF18,
ANKRD33B, CUZD1, AKR1E2, HS1BP3, YDJC, SYTL3, ATP2B4, TSHZ1, CD28, HGSNAT, GINS2, LZTS2, FRMD6, CTBS, ZNF358, LRRFIP2, CIBAR1, REPS1, RNF6, TRIM32, INPP1, WLS, ANK3, MCU, KIF3C,
NME4, ASAH2, IFT43, OSBPL1A, TXNDC5, DCLRE1A, SNN, NEFH, SMARCA2, CHST11, HTATIP2, RBL2, NBEAL2, SPATS2L, NPHP1, OAF, SPTBN1, PEX26, SNX14, ADPRH, VAT1L, SURF4, NEDD4, CYP20A1, GIMAP4,
SLC41A1, SETD7, SATB1, VAV1, PALM2AKAP2, RCAN1, CERS2, TTC8, MAPK11, NDRG3, FPGT, ELOVL4, SH2D5, RNASE4, BEX3, NEK6, ZNF182, FAM43A, XPNPEP1, DRC9, DOCK9, TAP2, MYO7A, IQCC, NPTXR,
TSPAN31, LFNG, ZBTB38, DUSP5, PDCD1LG2, EFHD2, KIF16B, PIMREG, PTGER4, TRPC6, NUCB1, FOXO6, DUSP6, TMEM254, TEX264, MUC13, IGF1R, MAP3K4, RRAGD, P4HB, TMEM205, MAPK7, DEGS1, MARK4, DNTT,
HSPB8, VASP, SEC24C, ADCY6, ADGRA3, SOBP, TNFSF11, NSDHL, PKP4, ERCC4, DUSP7, UBE4A, NFIC, ACTN1, BMPR1A, HIVEP3, CAMK1G, CEP120, CDR2, DENND11, PCGF6, SVIP, TRIO, APMAP, TMTC3,
EEIG2, NANOS3, CLBA1, FTH1, B4GALNT4, XYLB, TTC39B, ARRB1, CLTB, PANK1, LMTK1, OXCT1, DMRTA2, DYNLL2, GJB3, ANKRD27, ZC3H7B, HILPDA, WWC2, SEMA4A, CYP51A1, MSRB2, ZDHHC8, MXD1, PREB,
HACD2, HSPA5, EPCAM, PHTF2, SQLE, ZNF324, RHOBTB2, PPP1R16B, ABR, SPRED2, PXK, FURIN, DISP1, EXOC4, SLC25A23, TRIM24, LPCAT4, DTX4, HABP4, SYPL1, CLDN12, SLC25A1, CTSC, SLC13A2, IER2,
STC2, TSPAN4, GAA, RPN1, PTGER2, NRARP, CMTM4, ABCC1, ETS2, CPE, PIGS, JUN, HEMGN, NRROS, CYP1B1, LRP8, HMGCS1, NT5E, RASA1, FAM91A1, FKTN, DDB1, TNS3, VPS37C, DNAJC3,
EMP1, AQP1, MTRF1, PDIA3, KCNA5, FDFT1, STARD4, ADARB1, CASS4, PER3, PARD6G, ERGIC1, EIF2S3, PEAK1, TMEM190, TYRO3, COXFA4L3, KDM5C, FADS1, CDCA7L, PRRG4, IFT88, PLAG1, GPR146, FUT8,
SEC61B, LRP5, RNF103, VAMP3, LRP4, RIOX2, APC, IPCEF1, IGF2, PHF21A, SLC16A14, ARHGAP5, RASAL3, TMEM164, PPP1R18, SORCS2, PRAG1, MFHAS1, RASSF4, ENDOD1, EXOC7, PPP1R11, GNG4, RUNX3, KCNK6,
SSR3, GAS2, ARAP1, DUSP16, MCFD2, SLITRK3, KYNU, VAV3, SOAT1, CACNA1H, HTR1B, MYOM3, CCDC88B, MINDY4, DOCK5, CLN6, LCK, NEK4, ANTXR2, FAM117B, REPIN1, CSTB, PDLIM7, GGH, CAMK2B,
TICAM2, PDZD2, TAGLN2, CSNK1G1, HDLBP, CYTH1, BAHCC1, CFAP418, SULF2, VSIR, ADD3, B3GALT1, TARS3, CD52, MVB12B, NFKB1, SPATS2, ABI2, AXL, TUSC1, DRAM2, CAMKK1, RTN4RL2, ADGRL1, FBLN1,
DIO2, SYNE1, NAGA, TMEM119, MGAT5, XBP1, ACP6, RNF150, PI4K2B, LAX1, PRR5, SLC5A5, PAG1, EYA2, FOSL2, GGACT, KLF7, MAPKBP1, POMGNT2, CNN3, NAV1, PTGS1, RTL5, ICA1, TPCN1,
ERG, GLB1, SMIM13, UBQLN2, HTRA3, RETSAT, IQSEC2, ZNF22, TMEM176A, RAMP3, MYD88, NCEH1, APOBR, MED9, AIFM2, C6orf132, LRP12, PROS1, ACVR1C, CTLA4, CPNE5, CSTPP1, ARHGAP42, EFHD1, REV1,
RAPGEF2, TOR4A, GALNT14, SRD5A1, SLC5A9, LRRC49, CUX1, GAB1, STAU2, MIMS2, NID2, DZIP1, KCNMB1, SLC25A53, USP54, TMEM39A, LMCD1, SPATA2L, ARHGAP18, TDRD7, MDFI, NBR1, RHCG, CD72, ITIH5,
CIMIP3, HBS1L, ANKIB1, TAC4, PLEKHO2, MAML3, TPD52, CD74, STARD10, TBC1D9B, ELAC1, GPD2, PWWP3B, CCDC181, PLOD2, KRTCAP2, SCARB2, C6orf141, MARCHF8, ZNF623, DCTD, GPR65, DPH6, DGLUCY, LRRFIP1,
SC5D, EVI5L, LRP11, KBTBD11, ACADSB, OSTN, PDE8A, DST, FCHSD2, LNX2, MICALL2, MMP17, ECHDC1, TMEM59L, IDI1, RAB3D, TMBIM4, FCER1G, PTTG1IP, THRA, NFXL1, RRAGA, NFIA, HP1BP3, TNFAIP3,
CXXC5, PPM1H, PRKRA, TENM4, NRP2, ANKS1A, PDE4D, ULBP1, EGLN3, MANF, MUSK, TTL, RABGAP1L, TNFRSF1A, SLC9D1, AHCYL2, PLBD2, MYC, NRXN2, URGCP, PADI2, TEDC1, GCNT1, RNASE12, PIP4K2A

Decreased expression (605):
CD53, TESPA1, SMU1, CCNG2, MAGOHB, C9orf40, OTUB2, STRN4, SYCE2, NEIL1, GPCPD1, BICRA, ACSF2, TAPBP, RANGAP1, IGF2BP2, AKIP1, SLC37A1, MPG, LYN, PRELID2, TSPAN6, NUSAP1, GTPBP10, BAIAP2,
MYB, GPR155, PCYOX1L, APOBEC3H, CDH3, ATP6AP1, PACC1, AP3M2, UBE2L6, ZFPM1, CNTRL, RAB43, DDX5, EPB41, USP3, TRIM59, XYLT1, ZNF512B, BANK1, RAPGEFL1, DOCK8, MYO5A, ANKRD13A, HLA-DOB, MBD2,
MARK3, ZWINT, KIAA0040, SHMT1, SGSH, GCAT, RBM45, DDX19B, EPB41L2, MCCC2, GALNT11, ARID3A, INTS15, CBX4, ASF1B, PSME4, VAC14, PECAM1, MYEF2, NDE1, EMP3, PNPLA1, HIVEP2, CCNF, CASKIN2,
SPI1, TMEM267, CACNA2D4, SLC25A38, YBX1, ARLN, IPMK, MAK16, LBH, MAGED1, BEND4, UBAC2, SLC2A3, COMMD2, DPF1, CTPS1, PHKA1, PTPRS, THEMIS2, THY1, DTD1, AHR, TNKS2, ST3GAL6, PPT1,
SPRING1, NEURL1, SLC39A14, TDRKH, IL16, AP1S3, TUBB3, LIMD2, IFRD1, SLAMF6, ATP1B3, SEPHS1, UHRF1, HIPK2, NUDT3, PDE1A, BAG2, TUBB2A, UCHL1, ITPRID2, GGA2, PLEKHO1, CASD1, GALK2, GPR18,
NDUFA6, SH3PXD2A, B4GALNT1, PDHA1, CRYBG1, DONSON, INSM1, CEMIP2, HDAC8, CROCC, BUB1B, CDC42SE2, ACSBG1, ZBTB7B, CAPN2, TIFA, RUFY1, NFE2L2, GLCCI1, TSEN15, NEURL1B, S100A10, RGS2, CD19, DENND4A,
TMEM243, MBD3, RPAP3, CSF2RB, RASGRP1, CD84, AKAP13, POGK, ARL6IP1, PCDHA6, PCDHAC1, GPAM, LTK, SLAMF9, CHAC1, FSD2, ALPL, SMDT1, PFKM, LY6D, LPAR5, LY9, SIPA1L1, PITPNM2, FRY,
SLC15A3, KATNA1, EHD2, TBC1D14, IFT22, SNX20, PDE7A, BST2, PELO, ADCY7, HOOK1, H2AX, PLEKHB2, DAB2IP, TLR4, STAT1, NONO, GATAD2A, PTK2B, TTLL1, PRCP, RCOR2, CCND2, SEPTIN10, RASA2,
TUBB, MADD, KMO, PARP14, ZNF706, ENDOU, ARHGEF28, ST8SIA4, KLC1, CECR2, ATXN10, SLC4A8, TPST1, EIF5A2, PGF, YARS1, GPAT3, MAP3K5, RGS19, TIPIN, ANO10, SESN3, CTH, FNDC3B, DUSP4,
PPP2R5A, CARHSP1, NADK, CYBB, FANCA, PSAP, PTGR1, CDC25B, ARHGAP25, FAM13A, RRM2B, MTHFD2L, MYADM, PRKCG, LMBR1, IFT46, MAN2A1, UCHL3, SERINC5, BHLHE41, MCM7, KCTD15, NDC80, PLIN3, CD48,
PRAF2, FAM78A, PREX1, GPR183, KLHL22, SP100, KLF2, PRSS23, FOXO1, FAM53B, PXDC1, EBPL, TRIM25, RAB5C, PCBP3, SMIM14, VPS36, PCDH9, STK24, SRSF4, PKIG, FCRLA, RFX3, CD1D, ZBED4,
NPEPL1, B4GALT1, SYK, SAE1, DGKE, ZC3H12D, STAMBPL1, EXOSC5, ATP1B1, STK40, PNPLA8, CORO1C, CD24, MTX3, ARHGAP17, PCED1B, EIF2B2, SDHAF2, BUB3, KIF20A, PIANP, HMCES, MAX, NIBAN2, NEK2,
ACSS1, MAEA, YWHAG, UNC93B1, BPNT1, SLC38A6, BCAR3, MLLT1, CSF1, MACROH2A1, PAX5, CTBP1, TMEM131L, ANXA6, AP1G2, CARD11, JAKMIP1, RAP1A, NCAPD2, BMF, SLC15A2, NIBAN3, LIPA, KIF7, L3MBTL2,
SCIN, DDAH2, CHST15, IRF9, BCL11B, TATDN2, BST1, RALY, PPP6R1, ARMCX4, GRK2, COBLL1, TSNAX, CA3, PLXNA1, RNF123, SMIM3, TIFAB, PSMC5, ENPEP, USP40, LGMN, CERK, KLHL6, RBBP4,
STRBP, SMIM20, CAND2, UBASH3A, SEPTIN6, NOCT, CHST3, KANK1, HADH, ETS1, EIF4E2, IFNGR1, PSAT1, ECI2, IRF4, EMID1, MRC1, RGS10, PPM1F, KANSL2, NTPCR, CCDC85C, FBXL12, MGAT4A, BTRC,
AARS1, ZMPSTE24, POU2AF1, CS, BCL2L1, IGF2BP3, DERA, THBD, TRIM26, SSRP1, CHSY1, CRBN, HMGCLL1, CBX7, ASS1, STK4, GNPTAB, MAP7, PSMC2, ALDH1B1, LGALS3BP, PHF19, TRPT1, RCBTB2, CALM3,
IDH2, RNF144A, SCPEP1, DESI1, INTS7, HNRNPDL, CAMK2D, CKAP2, SLBP, BCAT1, MTX2, ZNF217, TOR1AIP1, PRKCB, CD82, ANKRD9, IL10RA, MTA3, ZNF710, NHERF1, NFYA, TOP2A, TERT, EHMT2, LRTM2,
CTSS, PPP3CC, CA2, TMEM67, ASNS, EVL, SLC39A8, GADD45A, N4BP2, KIRREL1, LY75, GFOD1, PDCD4, B3GNT8, IFNAR2, LTBP3, HMGN1, CD22, AKNA, RPS6KA1, TUFT1, RHBDF2, CD180, FBXL5, TMPRSS3,
GALNT10, LRRC42, HNRNPAB, ADRA2A, SELENOW, SLAMF7, SLC25A45, GSDMD, PGM2L1, CWF19L1, NOPCHAP1, EBF1, CHD3, EEFSEC, CD44, MAP3K1, INSM2, BTG1, GPD1L, CYRIA, DDX24, WDFY4, TPM4, STMN1, CA13,
FOXF2, BLK, PLAC8, EIF4E3, ECPAS, PAFAH1B3, NCF2, HHEX, CISD1, IZUMO1R, NRXN1, RAB3IP, LGR5, RMI2, SYNDIG1L, DLL4, ZNF318, DDX39A, H1-1, TULP4, TP53INP1, MEF2C, ZNF428, TOM1L2, CMPK2,
ETFB, SPRED1, IKZF1, MED13, MTSS1, TRAF6, ARHGEF6, GM2A, DNAJC7, THOC6, MARCKSL1, TEK, MAP4, USPL1, CRLF3, NUP210, AFF1, SMYD2, PATE1, MTHFD2, OLFML2B, ADAMTS15, PIGT, LACTB2, RAB11B,
UBL3, C19orf44, BSN, BIRC5, PCMTD1, FIG4, LMO4, CXCR4, MTOR, IRF2, GPR132, E2F2, SLC37A2, CRHBP, LPAR1, BCL2L13, EZH2, GBA2, NCOR2, IDE, AREL1, CEP85, LIPE, IGFBP4, TMSB10,
TMEM160, TMCO4, IFI27L2, DCK, ATL2, MYH7B, TSPAN5, PRDM16, C19orf38, YPEL2, IDNK, PIK3AP1, GNA11, RUBCNL, PLEKHA2, TRAF3, TTC21B, LGALS1, PEPD, PQBP1, BCL7A, ASCC2, ADGRE5, TBL3, CLTC,
SPIB, IKZF3, FGD6, RFTN1, TRNT1, SWAP70, PLK1, D2HGDH, PDCD2, SELL, CEP15, CCR7, TNFRSF13C, MCM2, RNF130, ERP29, ARHGEF33, AP1AR, ZNF496, MYL4, MYO1C, B3GLCT, USP24, IRF7, MZB1,
AKAP12, BUD23, BACH2, GDI2, RRM2
